Organism: Homo sapiens
Source: Enrichr library RNAseq Automatic GEO Signatures Human
Set type: genes differentially expressed between conditions of a GEO RNA-seq study

Up-regulated or higher (250):
CCAR1, UBE2V2, SPRING1, SLC22A23, CGN, MOB4, PRPF38A, DCAF7, SH3KBP1, NCKAP1, RPL17, CFAP298, CYFIP1, MARCHF5, SLC30A6, GMCL1, CNOT6, DROSHA, RAB1A, RPL4, B4GALT5, ATP5PB, EMC7, MYH10, SEM1,
LPCAT3, RAB11FIP1, SCPEP1, TOMM6, CFHR4, CPM, GLOD4, UBE2G1, EXOC6, BCDIN3D, TMEM59, REXO2, YWHAB, SRP72, ERLIN2, PLS1, XRCC5, GDF7, GSK3B, CCDC47, FHIP1B, RSL24D1, RUFY1, TRIM33, PRKAA2,
GNL2, MIB1, ZFP36L2, PAWR, PDXDC1, RALB, NIPA1, TMED5, WSB2, ZNF664, RBMX, SGPP1, UBAP2, PLS3, CHMP2B, GNL3, RUBCN, ASCC1, SSR1, ZMAT2, RPS8, NSF, PDCD4, IDH3A, RFC1,
UTP11, SEMA6A, OGFOD1, SSR3, EIF1AX, EIF2AK4, TMEM87A, RPL35A, MRPL15, SEC11C, ELOVL2, ANXA4, ARL1, VPS26A, JMY, RPL3, TRUB1, RAB3B, LITAF, MIGA1, VGLL3, SUMO1, PEX2, HES1, ZMYND11,
TNPO3, CDR2, MTDH, FDX1, NAA50, PBX2, MYO5B, PRKAB2, BLTP3A, UQCRB, ZMYM2, OST4, TRAM1, EIF4A1, COPS8, MRS2, CFL2, RP11-701H24.9, UGGT1, GARS1, SENP2, GNAI3, ATP5F1C, TXNDC15, TMEM183A,
RNF11, BTF3L4, ILRUN, RACK1, LRATD2, MEAF6, ANK3, ZMPSTE24, PARG, TMEM65, LARP4B, RINT1, AIMP2, DNAJA2, PLGLB1, NOP58, UBE2E3, KDM4A, UFM1, RBM17, FAM199X, STAMBP, SHOC2, COX7C, RIOK3,
DSP, CAMKK2, MAGT1, MYNN, SARS1, SLC38A1, GTF2H2, SSBP1, MAGEF1, TM9SF3, PDGFA, PXDC1, CANX, ATP8B1, CDC5L, RPL26L1, ATP6V1A, PTPN2, C3orf38, CHST9, RPL5, CEP20, CCDC43, MTA3, TCEA1,
IDI1, RPL13A, GMPS, PSMC1P1, RRAGC, KLHL7, AVPR1A, TMEM209, FARSB, YTHDF1, RTN3, TMOD3, ABLIM1, RAB27A, BRPF3, SUB1, SELENOI, GMNN, CTC1, PELI1, ANKRD50, C6orf62, PSMC6, VPS4B, EBPL,
COPS4, RABGGTB, NSUN2, UNC5CL, AZIN1, BAG4, SLC37A3, ARL17A, USP39, DDX10, HOOK1, UBXN7, VDAC2, RPL21, TAF1D, SORT1, CD47, TAF2, FAH, H1-0, SCAND3, MFF, XPOT, STARD7, VAPB,
MEIS2, GATC, KRAS, NRAS, CBX6, RP11-274B21.1, DHRS7B, CA2, BPGM, CASC3, UMPS, EIF4A2, SNHG32, RNF141, UBE2D2, HSPA4, MDH1, DGKA, MLX, MYSM1, PTPRF, SMC3, SCAF4, CSTF3, MGAT5

Down-regulated or lower (250):
ABCA3 AC009060.1 ADGRG6 ADGRL2 AFAP1 AGAP6 AKNA ALS2CL ANAPC4 APOE ARHGAP11A ARHGAP26 ARHGAP5 ARHGEF2 ASL ASS1 ATG16L2 ATP2B1 BAG2 BHLHE40 BST2 C1GALT1 C1orf115 CA12 CADM3
CCDC57 CCDC69 CD109 CDC42EP4 CDH17 CDK5RAP2 CECR2 CELSR1 CELSR3 CEP43 CHST12 CHST3 CLCN6 CLEC16A CMIP CNOT10 COL18A1 COL1A2 COL6A1 COL6A2 COL6A3 COL7A1 CRAT CROCC CTC-575D19.1
CTSZ CUL9 CXCR4 CYTH1 DCAF4L2 DDT DDX3Y DDX60L DENND3 DGCR2 DGLUCY DMXL2 DNM1 DUSP1 DUSP5 EFHD2 EFNB1 EGR1 EML2 ENO3 EXOC7 FAM111A FAM151A FBXO46 FLNA
FLNB FMNL2 FN3K FOS FOSB FSIP2 FTLP3 GAMT GCDH GM2A GNAI2 GOLGA2 GRK3 GSN GSTM1 HDAC6 HEMK1 HGD HLA-A HLA-B HNF1A HSPA1A IFFO2 IGF2 IGFBP4
IGKV3-20 INPP4A IQGAP3 IRS1 ISCU JADE2 JUNB KCNMA1 KIRREL1 KLHL22 KSR1 LRP2 LRRC61 LTBP1 LZTR1 MAN2B1 MAP3K14 MAP3K6 MAPKAPK2 MED15 METTL21A MGMT MICALL2 MLH1 MLLT6
MSC MSN MTARC1 MTCO1P12 MTUS1 MYD88 MYO5A NAV1 NBPF20 NCAPG2 NCOR2 NDST2 NECAP2 NFASC NFE2L1 NIT1 NLRC5 NR4A1 NT5E OAS3 ORAI2 ORC3 OXSR1 PAPLN PAPPA
PARP10 PAXIP1 PBX3 PEA15 PEMT PEX26 PGS1 PHLDB2 PI4KA PITPNC1 PKDCC PLA1A PLAGL1 PLEC PLEKHA8 PLXNB1 PLXND1 PPP1R13L PPP6R2 PSMC1 PSME1 PTMS RAPGEF6 RARS2 RASA3
RCL1 RGS12 RIC1 RILPL2 ROBO1 RP11-206L10.2 RP11-404G16.2 RP11-958N24.1 RP13-1032I1.10 RPL7P9 RPS4Y1 SACS SCARA3 SDF4 SDS SDSL SEC14L1 SERPINE1 SERPINH1 SETBP1 SFXN5 SHPK SIL1 SLC17A9 SLC25A22
SLC25A42 SLC2A1 SLC2A3 SLC9D1 SLCO1A2 SMAD7 SMC2 SOX5 SP140L SS18L1 TBC1D5 TBC1D8B TBX3 TCAF1 THEMIS2 TIMP3 TLN1 TMEM119 TNC TNFAIP2 TNFAIP3 TNFRSF1B TNRC18 TNS3 TONSL
TRAF1 TRIM71 TRIP10 TRMT1L TSC22D3 TSSC2 TTYH2 TVP23B TXNRD2 TYK2 UBA7 UBE2Z VAV2 VLDLR VPS39 WDR59 WDR90 WHRN XRRA1 XYLT2 ZBED3 ZBTB16 ZNF324 ZNF444 ZNF462

Gene list: Map Cancerous Para-Cancerous Hepatocellular GSE154964 1
Study: GSE154964
